# buspirone-2637

Organism: Homo sapiens
Source: Harmonizome dataset CMAP Signatures of Differentially Expressed Genes for Small Molecules
Set type: small molecule perturbation
Association: gene-small molecule associations by differential expression of gene following small molecule perturbation
Measurement: gene expression by microarray

Increased expression (99):
- ABI3BP (ABI family member 3 binding protein)
- ALCAM (activated leukocyte cell adhesion molecule)
- AP1S1 (adaptor related protein complex 1 subunit sigma 1)
- AQP7 (aquaporin 7)
- ARID3B (AT-rich interaction domain 3B)
- ATF6B (activating transcription factor 6 beta)
- BTBD8 (BTB domain containing 8)
- C2CD2L (C2CD2 like)
- CALML5 (calmodulin like 5)
- CCRL2 (C-C motif chemokine receptor like 2)
- CDC14B (cell division cycle 14B)
- CFAP44 (cilia and flagella associated protein 44)
- CHRNB2 (cholinergic receptor nicotinic beta 2 subunit)
- CRYBG2 (crystallin beta-gamma domain containing 2)
- CTAGE1 (cutaneous T cell lymphoma-associated antigen 1)
- DOK1 (docking protein 1)
- ERC2-IT1 (ERC2 intronic transcript 1)
- EWSR1 (EWS RNA binding protein 1)
- FAM30A (family with sequence similarity 30 member A)
- FBXO41 (F-box protein 41)
- FGFR4 (fibroblast growth factor receptor 4)
- FKBP1B (FKBP prolyl isomerase 1B)
- FXYD2 (FXYD domain containing ion transport regulator 2)
- FZR1 (fizzy and cell division cycle 20 related 1)
- GABRR2 (gamma-aminobutyric acid type A receptor subunit rho2)
- GAD2 (glutamate decarboxylase 2)
- GCNT2 (glucosaminyl (N-acetyl) transferase 2 (I blood group))
- H2BC14 (H2B clustered histone 14)
- HES2 (hes family bHLH transcription factor 2)
- HLCS (holocarboxylase synthetase)
- HSD17B14 (hydroxysteroid 17-beta dehydrogenase 14)
- IBSP (integrin binding sialoprotein)
- IDS (iduronate 2-sulfatase)
- IL5RA (interleukin 5 receptor subunit alpha)
- ING1 (inhibitor of growth family member 1)
- INPP5B (inositol polyphosphate-5-phosphatase B)
- IRS2 (insulin receptor substrate 2)
- LAMP1 (lysosome associated membrane protein 1)
- LMF2 (lipase maturation factor 2)
- LOC100286895 (cell division cycle 27 homolog pseudogene)
- MAPK13 (mitogen-activated protein kinase 13)
- MARK4 (microtubule affinity regulating kinase 4)
- MBNL2 (muscleblind like splicing regulator 2)
- MR1 (major histocompatibility complex, class I-related)
- MTCP1 (mature T cell proliferation 1)
- MYF5 (myogenic factor 5)
- NFKB2 (nuclear factor kappa B subunit 2)
- NOTCH3 (notch receptor 3)
- NOVA2 (NOVA alternative splicing regulator 2)
- NPM3 (nucleophosmin/nucleoplasmin 3)
- OBSL1 (obscurin like cytoskeletal adaptor 1)
- PCDH12 (protocadherin 12)
- PDE6B (phosphodiesterase 6B)
- PENK (proenkephalin)
- PIP5K1A (phosphatidylinositol-4-phosphate 5-kinase type 1 alpha)
- PLK4 (polo like kinase 4)
- POU6F1 (POU class 6 homeobox 1)
- PRKCE (protein kinase C epsilon)
- PSG4 (pregnancy specific beta-1-glycoprotein 4)
- PTGDS (prostaglandin D2 synthase)
- RAB28 (RAB28, member RAS oncogene family)
- RBMS2 (RNA binding motif single stranded interacting protein 2)
- RGS10 (regulator of G protein signaling 10)
- RIMS2 (regulating synaptic membrane exocytosis 2)
- RNF39 (ring finger protein 39)
- RNF43 (ring finger protein 43)
- RRP12 (ribosomal RNA processing 12 homolog)
- RUSC2 (RUN and SH3 domain containing 2)
- SCN10A (sodium voltage-gated channel alpha subunit 10)
- SLC25A21 (solute carrier family 25 member 21)
- SLC39A1 (solute carrier family 39 member 1)
- SLC4A7 (solute carrier family 4 member 7)
- SLC67A1-AS (SLC67A1 antisense RNA)
- SLC7A1 (solute carrier family 7 member 1)
- SMARCA1 (SNF2 related chromatin remodeling ATPase 1)
- SPRED2 (sprouty related EVH1 domain containing 2)
- SPTAN1 (spectrin alpha, non-erythrocytic 1)
- STK3 (serine/threonine kinase 3)
- SYMPK (symplekin scaffold protein)
- SYN3 (synapsin III)
- SYNDIG1 (synapse differentiation inducing 1)
- TAFAZZIN (tafazzin, phospholipid-lysophospholipid transacylase)
- TAOK2 (TAO kinase 2)
- TBC1D2B (TBC1 domain family member 2B)
- TBCD (tubulin folding cofactor D)
- TBX6 (T-box transcription factor 6)
- TLE4 (TLE family member 4, transcriptional corepressor)
- TM4SF1 (transmembrane 4 L six family member 1)
- TMCC2 (transmembrane and coiled-coil domain family 2)
- TNFSF9 (TNF superfamily member 9)
- UBOX5 (U-box domain containing 5)
- UPF3A (UPF3A regulator of nonsense mediated mRNA decay)
- UTP25 (UTP25 small subunit processome component)
- UTRN (utrophin)
- WDR59 (WD repeat domain 59)
- WHRN (whirlin)
- ZBTB17 (zinc finger and BTB domain containing 17)
- ZNF37BP (zinc finger protein 37B, pseudogene)
- ZNF45 (zinc finger protein 45)

Decreased expression (100):
FAAP24, ZNF675, GIT2, TUT1, TNFRSF14, TCHH, LYPD1, TRAPPC14, ZNF205, SMAD5, STAG3L1, FURIN, DSCAM, ANKRD40, NDE1, SMG1, LRP6, FERRY3, ZNF767P, ERN2, GNG4, DGKE, CPAP, CABYR, PODXL2,
SSR3, KCNJ3, F3, LY6G6C, EXOC5, H2BC17, FAM186A, ASH1L, ZNF571, MBTPS2, SLC39A7, LHX1, KLHL25, INKA2, LGALS3BP, RNF146, DDIT3, LRRC8E, TCTA, HSPA1L, SUZ12P1, DAPP1, LZTR1, FKBP14, GABPA,
GTF2H3, TAP1, ZNF652, PTPN13, EPB41L5, KIF13B, SNAI2, CLN6, SH2D4A, PADI1, LCP1, XPNPEP3, PRR14L, COX6A2, C5AR2, USP36, KREMEN2, OR7E47P, SDC3, SIRT6, H3C2, STRN, KIZ, FER, ZNF574,
MAPKBP1, PAFAH1B2, GUSBP3, LYRM9, NKX3-2, RHPN1-AS1, TTC23, TRIM21, IPO8, GINS4, PLEKHO2, PLA2G3, PARP12, UBQLN4, ZNF611, SLC16A6, IRAK4, ZNF34, FIP1L1, CWC25, NDUFAF7, XRCC2, MBTD1, LMNB1, PDK1
